# TARBP1

Organism: Homo sapiens
Source: Harmonizome dataset LINCS L1000 CMAP CRISPR Knockout Consensus Signatures
Set type: gene perturbation
Association: gene-gene associations by differential expression of gene A following perturbation of gene B
Measurement: gene expression by L1000 assay

TAR (HIV-1) RNA binding protein 1. HIV-1, the causative agent of acquired immunodeficiency syndrome (AIDS), contains an RNA genome that produces a chromosomally integrated DNA during the replicative cycle. Activation of HIV-1 gene expression by the transactivator Tat is dependent on an RNA regulatory element (TAR) located downstream of the transcription initiation site. This element forms a stable stem-loop structure and can be bound by either the protein encoded by this gene or by RNA polymerase II. This protein may act to disengage RNA polymerase II from TAR during transcriptional elongation. Alternatively spliced transcripts of this gene may exist, but their full-length natures have not been determined. [provided by RefSeq, Jul 2008] (NCBI Entrez Gene Database, 6894)

Increased expression (250):
SIRT3, SLPI, TNFSF10, IFITM1, DEFB1, PLAAT3, TM4SF1, CA2, HSPA1A, KRT14, SYNGR3, MT1E, PGGHG, ATF3, TFPI2, KRT16, NNMT, MT1X, MXRA7, PLBD1, H2AC6, MT1G, RRAS2, PLK2, DNAJA3,
MYOF, NAMPT, CFB, NPY1R, PLAAT4, ZBED2, EMP1, C3, MT1H, IL32, KRT17, INHBB, IL2RB, SLC2A3, CA12, SAT1, MT1HL1, PLS3, SST, GPR65, GAB2, LBH, FABP5, CX3CR1, CP,
KLK5, ANXA1, COL5A2, CRYAB, REEP5, MT1F, CLEC2B, LDHA, UCHL1, SPON1, BBOX1, LRRC17, CXCL10, ADD3, TYMS, FOLR1, GABARAPL1, PMAIP1, TFPI, MT1M, RBM47, TACSTD2, CD81, CFI, SDC4,
POSTN, KRT18, MALL, PCLAF, CD14, FN1, JPT1, THBS2, PITX3, CTSV, SERPINH1, KCTD12, ASS1, SCEL, HBP1, ALOX5AP, GOLT1B, RPS4Y1, TOX, GIMAP4, SPRR1B, MMD, TRAM1, LY96, RIC8A,
MXRA5, RIDA, CARMIL1, H2BC5, F2RL1, AREG, PI3, KLK7, S100A10, KLK10, RTP4, RGS5, IFITM2, H2BC12, WIPI1, DNAJB9, IFI27, SAMSN1, PRDX6, CYP1A1, TAX1BP3, TSC22D1, GLUL, HSPA6, MAN2A1,
SCNN1A, LAPTM4B, GADD45A, TRIP6, INHBA, KRT1, TMEM140, PDZK1IP1, SPRR1A, GJA1, ANXA3, PDLIM1, SLA, CCL4, XCL1, SPATS2L, ATP6V1H, SERPINB1, ZSCAN18, ARAP2, CD151, PDCD10, ARID4A, TNNT1, BIRC3,
PRSS23, SLC12A8, CHPT1, LGALS3BP, LPAR6, DNAJB1, NDUFV2, RNASE1, IFIT3, CXCL14, TRIM5, EFNA1, C1QA, SAMD9, MAFB, FSTL1, HTATIP2, EIF1AY, H2BC9, POLDIP2, ABCA8, PSMA1, RNF167, SPRR2B, CD58,
BPGM, ETHE1, LEPROT, C1S, GPR171, TPST2, PRKAA1, ATP6V1C1, TMEM41B, IRF4, PTK2, PFKFB3, CDH6, CD93, OASL, LCN2, ETS1, TAF10, EIF5B, PECR, PCNA, YES1, OTULINL, CRK, LAMA2,
CHMP1B, EIF4A3, RBMS1, CLDN10, SERPINB9, SLC16A1, GNLY, LIMS1, GRAMD2B, C1RL, NRIP3, ZNF277, CMAS, HSP90AA1, H1-2, FKBP11, C11orf58, PDGFD, RGS4, GIMAP6, TIPARP, MYL12B, NFKBIA, KRT6B, PNMA2,
FCGR2A, OSBPL9, LYPD1, C3AR1, KLF6, POLR2L, JUP, VAMP5, PLAUR, SKAP2, CCNA2, MCL1, DUSP6, TMEM59, TALDO1, SPR, PRKCH, MYH10, PPA1, EVI2A, ZNF195, FGB, SNX10, RGS16, SERPINB2

Decreased expression (250):
GAPDH, ZDHHC6, CXCR4, USP7, PCP4, LYZ, TFF1, DES, TMEM158, DACH1, PLN, S100P, CES1, GOLGA8A, MYH11, SPOCK1, SMTN, PDZRN3, MAP7, NR2F1, XIC, OLFM4, MAP3K5, WFDC1, SYNM,
GPM6A, CNN1, RNASE2, LGR5, FXYD6, SLC25A6, NEBL, LMOD1, SLC37A4, CHST2, COL4A6, MMP12, COL4A5, FHL1, LTF, EPHX1, PLA2G4A, SLC47A1, PRUNE2, EIF3L, DEFA5, SMC1A, GREM1, GPNMB, SOX13,
BPHL, ROBO1, ORC1, AGPAT5, ZBTB18, RPL10, KCNMB1, PRG2, SLC5A6, AGR2, TBX3, FLNA, CSTA, AP5M1, NQO1, PPP1R3C, ALCAM, INSM1, ASB13, CDC42EP3, TOX3, MSRA, KCNN2, SLC6A8, GPRASP1,
TARDBP, CCL19, FABP6, AKR1C3, CERK, CIAPIN1, TNC, BCL11A, STC1, SORBS1, PRKACB, DGKZ, GPC3, PHYH, CRISP3, ALDH1A2, CLGN, VPREB3, SMARCB1, SUV39H1, IL33, MEIS1, CNR1, ZBED1, S100A8,
OLFM1, PIR, NEK2, COL9A2, PIP5K1B, PRC1, NFASC, STON1, PAX5, BCLAF1, GNA14, GLB1L2, SAFB2, TBC1D9, HBB, SAMM50, CADPS2, TMSB15A, CDH3, AKT1, ARNT2, LUM, MEIS2, PRR7, ACSL5,
SH2B2, GRIA2, LBR, CAMP, WNT5A, TIA1, GARS1, INPP5A, OGDH, MLPH, NDNF, POLDIP3, HNRNPH3, QPCT, EEF1A2, REEP1, TCEAL2, PRDX2, FABP7, GTSE1, SLC24A3, PRPF40A, TRAF5, BMP7, PLXNB2,
AMMECR1, FASN, RRAGD, MFHAS1, TOP2B, FRY, FADS1, KANK1, KRT81, APOD, DEFA6, FGR, PAN2, TNFSF13B, PDLIM7, RPS6KC1, CIAO3, CHRDL1, RAPSN, ADARB1, FZD10, UBA1, NOTCH2NLA, C7, SORBS2,
PRPF3, PRL, CROCCP2, ACKR1, SDC1, IDH2, TNS3, HOXA10, REG3A, SYNE1, ATP5MC2, DEGS1, LTBP1, PPP3CB, TIMELESS, NTS, TPM2, MATN2, G6PD, ERBB2, PLA2G7, ZNF721, CRYM, SSBP2, PDLIM3,
HS3ST1, NPM3, SEMA3C, RNASE3, DMPK, NEFH, MKKS, CYFIP2, PATZ1, ABCC5, ACP3, ING3, SRC, TRAPPC12, TMC5, LUC7L3, RBM8A, ANGEL2, PRPF8, SRSF3, DDX42, BUB3, TUG1, DIP2C, PCLO,
ALDOB, F3, GTPBP1, AGL, ROCK2, CD40, ACTG2, CLSTN1, SFRP1, EMP2, CDK13, MB, CXCL12, GNG11, EDRF1, KIAA0930, PACSIN3, SRSF6, RPRM, FHOD3, CHD1L, FOXM1, RNF43, KYNU, ATP2C2

Link: https://ncbi.nlm.nih.gov/gene/6894
